Organism: Homo sapiens
Source: Harmonizome dataset Tahoe Therapeutics Tahoe 100M Perturbation Atlas
Set type: drug perturbation
Association: gene-drug perturbation associations by differential expression of gene following drug perturbation
Measurement: gene expression by RNA-seq

Increased expression (100):
FTH1, IGFBP3, MAP4K4, EXT1, HSP90AA1, ZSWIM6, LAMB3, EFNA5, ABTB3, HSP90AB1, PMM2, SACK1A, HSPA8, TXNRD1, SMURF1, BMP6, THSD4, BNIP3L, FMNL2, HIVEP2, EGFR, SRRM2, ATP2B4, DSPP, PPARD,
GDA, MMP1, KLF5, CALM2, GBE1, ATP2B1, ASAP1, PLEC, B2M, SEPTIN9, TXNIP, DOCK5, TGM2, MYH9, STAT1, SP100, CHST11, PCSK5, SGMS2, SAMD4A, OSMR, DNAJA1, TLN1, CLMP, DIAPH1,
ABTB2, SAMD9, LPP, QTMAN, ASAP2, HMGA2, PDK4, ITGA2, IMMP2L, SIK3, EIF2AK2, TIPARP, FLNA, ETS1, DHRS9, SON, SMAD3, PIP4K2A, RPS2, AHR, MSN, DOCK1, SRGAP1, NFE2L2, ZHX2,
TPM3, NCEH1, EIF3A, DNAJC5, HIPK2, TRIP12, HSPH1, LCN2, NPM1, GULP1, RASAL2, SIPA1L1, EFNB2, MPRIP, NOLC1, BMAL2, RAI14, XRCC5, GREB1L, MAP3K20, CD44, PPP1R15A, SPTBN1, TMC5, INTS6

Decreased expression (100):
TMSB10, GAPDH, BAIAP2L1, POTEF, GPRC5A, PTMA, PABPC1, F3, S100A10, HMGA1, MUC17, LMO7, CD55, ARPC1A, ERO1A, TMBIM1, ARL6IP1, ITPRID2, EPS8, TPT1, ACTG1, ITGA6, ARPC1B, SPAG9, ADAM9,
YWHAZ, S100A4, SLC38A2, UBA6, LPGAT1, PERP, TSC22D2, RIOK3, WASF2, ITGB1, EMP1, LOC112694756, VIM, CEACAM6, EGR1, PLAUR, S100A6, EZR, RTN4, RAB1A, MXD1, KCMF1, FLNB, NCOA3, CD2AP,
FOSL1, GNAS, FGD4, B4GALT5, FNDC3B, SLMAP, LY6E, PTPRR, FOXO3, SDC4, ASPH, ITGB4, RHPN2, RABGEF1, NPSR1, UBC, CEACAM5, RBPJ, SCD, SLC20A1, PGK1, NFAT5, BIRC6, HYCC2, TMEM41B,
ANLN, ESYT2, JUP, LDHA, VEZT, KRT8, OGA, HIBADH, GARS1, S100A11, MYO6, NDRG1, RAP1B, ZNF292, LAMA4, TRA2A, CD9, ARF4, DSG2, IER3, THOC2, RPL8, PRSS3, PFN1, RPS21

Set: RMC-6236_AsPC-1
RMC-6236 perturbation in AsPC-1 cell line (Tahoe Therapeutics)
